# CRCGN016_MCF10A.WT.HP_24H:D13

Organism: Homo sapiens
Source: Harmonizome dataset Carcinogenome Chemical Perturbation Carcinogenicity Signatures
Set type: small molecule perturbation
Association: gene-small molecule perturbation associations by differential expression of gene following small molecule perturbation
Measurement: gene expression by L1000 assay

2,4,5-trichlorophenoxyacetic acid 100.97 um perturbation at 24 h in MCF10A.WT.HP (Carcinogenome)

Increased expression (14):
- ADO (2-aminoethanethiol dioxygenase)
- PLCB3 (phospholipase C beta 3)
- AGR2 (anterior gradient 2, protein disulphide isomerase family member)
- MSRA (methionine sulfoxide reductase A)
- BAMBI (BMP and activin membrane bound inhibitor)
- MAP7 (microtubule associated protein 7)
- TIAM1 (TIAM Rac1 associated GEF 1)
- MICALL1 (MICAL like 1)
- GALE (UDP-galactose-4-epimerase)
- CAPN1 (calpain 1)
- FZD1 (frizzled class receptor 1)
- RBKS (ribokinase)
- DNAJB2 (DnaJ heat shock protein family (Hsp40) member B2)
- NRBF2 (nuclear receptor binding factor 2)

Decreased expression (15):
- ADI1 (acireductone dioxygenase 1)
- TCEA2 (transcription elongation factor A2)
- UFM1 (ubiquitin fold modifier 1)
- PPP2R5E (protein phosphatase 2 regulatory subunit B'epsilon)
- CCNB1 (cyclin B1)
- GDF15 (growth differentiation factor 15)
- TNIP1 (TNFAIP3 interacting protein 1)
- ERC2 (ELKS/RAB6-interacting/CAST family member 2)
- ANXA2 (annexin A2)
- SLC10A1 (solute carrier family 10 member 1)
- BPHL (biphenyl hydrolase like)
- EIF5 (eukaryotic translation initiation factor 5)
- SCAND1 (SCAN domain containing 1)
- NR1I3 (nuclear receptor subfamily 1 group I member 3)
- SREK1 (splicing regulatory glutamic acid and lysine rich protein 1)
